Non Ilf2 Shrna-Transduced H929 GSE97323 1
Homo sapiens, Enrichr library RNAseq Automatic GEO Signatures Human

Study: GSE97323
Set type: genes differentially expressed between conditions of a GEO RNA-seq study

Up-regulated or higher (250):
ABCB6 ABCD1 AC005682.6 AC006538.4 AC009950.1 AC013461.1 ACTN1 ADA ADAMTS15 ADGRA2 ADGRE2 ADM AJAP1 AKAP12 AL513523.1 AL513523.2 ALDH1L2 AMMECR1 AMOTL1 ANKDD1A ANKLE1 ANKRD18DP ANLN ANO5 ANTXR1
ANXA9 APOL6 ARHGAP27 ASF1B ASPM ATP11C ATP8A1 BACE1 BCAN BCL11A BHLHE40 BLOC1S5-TXNDC5 BMPR1B BPI C12orf75 C1orf56 CA8 CACNG6 CARMIL2 CCL2 CD68 CDH4 CELSR1 CGN CHDH
CHRNA5 CHST2 CLIP2 CORO7-PAM16 CPNE8 CRBN CTD-3088G3.8 CTDSPL2 CTTN CUX1 CYFIP1 DCAF6 DGKG DNMT3B DPEP1 DPYSL2 DSCC1 DSEL DUS2 DUSP4 E2F2 E2F7 ELOVL6 EMC10 EMID1
EMILIN1 EMP2 ENAH EPHA4 F2RL3 FADS2 FAM156B FAM43A FANCD2 FERMT1 FLRT3 GABRR2 GBA1LP GMPS GPATCH2 GPR176 GRAP GSR GYPC H1-2 H1-3 H1-4 H2AC12 H2AC13 H2AC14
H2AC16 H2AC17 H2AC18 H2AC4 H2AC7 H2AC8 H2BC13 H2BC14 H2BC17 H2BC18 H2BC21 H2BC26 H2BC3 H2BC5 H2BC9 H3C1 H3C12 H3C13 H3C14 H3C15 H3C2 H3C3 H3C4 H3C7 H3C8
H4C1 H4C11 H4C14 HBEGF HOOK3 HPCAL4 HS3ST3B1 ICAM1 ID2 ID3 IGF2BP1 IL13RA1 IL27RA ILF2 IQGAP3 JAG1 KCNN3 KCTD12 KIAA1755 KIFC3 KLHL29 LAT2 LEFTY2 LHX2 LNPK
LRIG2 MACROH2A1 MAPK13 MAVS MB MC1R MCM8 MELTF MILR1 MINAR1 MINDY1 MTBP MX2 MYB MYBL2 MYH15 MYLK MZT2A NAPSA NCKAP1 NDUFAF5 NIBAN2 NPTXR OCSTAMP PAQR6
PAQR8 PDE3B PDGFB PDGFD PHLDA1 PIGL PKDCC PLAUR PLCH2 PLD4 PLXNC1 PPP1R3G PPP1R9A PPP4R1 PRKCB PRNP PRR11 PRSS2 PTP4A3 QPRT RAB34 RAB36 RAB39A RABGGTB RAI14
RAPGEF4 RASD2 RBL1 RCN1 RFLNB RIPOR1 RLF RNF168 RP11-872D17.8 RP13-1032I1.10 RRM2 RUMY3 S100A4 SECTM1 SEPTIN9 SH3TC1 SLC16A14 SLC16A3 SLC22A4 SLC25A24 SLC2A1 SLC35F1 SLC36A1 SLC37A2 SLC43A3
SNTB1 SOX4 SPATS2L SPN STS SVIL SYNE2 TBC1D30 TEX15 THOP1 TLE4 TMEM132A TNS3 TP53I11 TRIM47 TRIM65 TRIP6 TRPC1 TSPOAP1 UTRN UTS2R WDFY3 WEE1 WWC2 ZNF714

Down-regulated or lower (250):
ABCG2, ABHD4, ACOXL, ACVR1C, ADAM19, ADGRG5, ADGRG6, ALDH1L1, ANKRD36BP2, ANO10, AP2A2, APOL1, ARHGAP17, ARHGDIB, ARHGEF28, ARL5A, ASB2, ATOX1, ATP6V0E1, ATP6V1D, B4GALNT4, B4GALT3, BACH2, BAG2, BBS2,
BCL2L11, BTG2, C11orf71, C1GALT1C1, CALCOCO1, CAMK1, CAMK2G, CCDC32, CCDC69, CCL3L3, CCNG1, CCSAP, CD3E, CD44, CD53, CD5L, CDKL2, CERCAM, CES4A, CHN2, CLDND1, CLIP4, COL24A1, COMMD10, COTL1,
CPED1, CT45A1, CTAG2, CTSA, CTSB, CTSF, CTSS, CYFIP2, DELE1, DENND1C, DERL3, DPY19L2, DPY19L2P3, DUSP5, EAF2, EIF4E3, ELL2, EML6, ENO1P4, EPB41L1, EPS8L2, ERAP2, EXOC6B, F2R, FAM117A,
FAM169A, FAM197Y3, FAT1, FCHO2, FCRL5, FGD4, FGFR3, FNBP1, FOXO3, GABARAPL1, GALNT2, GALNT6, GBP2, GBP3, GCSAM, GEM, GLIPR1, GM2A, GNG4, GNPTAB, GOLGA8B, GPR155, GPRIN1, GRHL3, GVINP1,
HOMER2, HRH2, IGF1, IGHE, IGLC1, IGLL5, IL16, IL23R, IL32, ILF3, IRAG2, ITGA8, ITGAL, ITGB5, ITM2A, JAG2, JAKMIP2, JCHAIN, KCNA3, KCNH5, KCNQ1, KIF7, KLHL24, KLHL6, LAMP5,
LCP1, LITAF, LY9, MAN1A1, MAN2A1, MAP1LC3B, MARCKS, MBNL2, MCTP2, MEF2C, MGAT3, MRPL36, MRPS27, MS4A15, MT-CO2, MTRNR2L1, MTRNR2L10, MTRNR2L11, MTRNR2L12, MTRNR2L6, MTRNR2L8, MTRR, MTURN, MXD4, MXRA7,
MYO5B, MZB1, NCALD, NCKAP1L, NDST1, NET1, NGLY1, NR1D2, NSMF, NUAK2, NUGGC, NXPE3, OPTN, P2RY10, PAIP2, PARP8, PCDHB2, PDLIM1, PIK3IP1, PIK3R2, PIM2, PJA2, PKHD1, PKIG, PKP2,
PLAAT4, PNOC, PPP1R21, PREPL, PRKACB, PRKAG3, PRR15, PTPN22, PTPRC, PYGB, RAB24, RAB43P1, RAP1GAP2, RASGRP3, RBFA, RELL2, RFTN1, RGL1, RGS3, RHOBTB3, RIOX2, RIPOR2, RND3, RP11-613M10.8, SAMD9L,
SARDH, SASH3, SATB1, SCN3A, SEL1L3, SELENOP, SELPLG, SEMA4D, SEPHS2, SIAE, SKAP1, SLA2, SLC2A12, SLC2A5, SORT1, SPON2, SPTBN2, ST6GAL1, STON2, STXBP6, SV2B, SYNE1, TAF9, TCEAL9, TLR7,
TMEM150A, TMT1A, TP53INP1, TPCN2, TPRG1L, UBFD1, ULK4P1, UNC13B, USP28, VWA5A, VWDE, WNT10B, WNT5B, WWC1, YIPF5, YPEL3, YPEL5, ZBED6, ZDHHC14, ZDHHC23, ZFAND6, ZFR, ZNF827, ZNRF2P2, ZSWIM6
